SBK3
Homo sapiens, CM4AI KOLF21J CRISPRi Gene Perturbation Atlas, Harmonizome

Up-regulated genes (253):
ACAN ADGRA1 ADGRD1 ADORA3 AGR2 AHSG APCDD1 AQP1 ARL14EPL ASIC4 ATOH8 ATP1A4 BANF1 BCAS1 BHLHA15 BLVRA BTNL9 C18orf63 C1orf105 C1QL2 C21orf140 C5orf58 CAPN14 CAPN9 CCDC42
CCDC85A CCL24 CCN5 CD160 CD1D CHL1 CHRNA6 CHST5 CIAO2B CIBAR2 CLDN6 CLEC19A CMTM1 CNDP1 CNGA1 CNPY2 COL15A1 COL2A1 COX14 CPHXL2 CRTAC1 CRYBA4 CSAG3 CSNK2A2IP CSNK2A3
CST7 CSTA CUTC CYS1 DCST1 DDTL DENND3 DEUP1 DNAJB13 DOK5 DUSP13B DUSP23 EEF1A1 EFCAB12 ELOA2 ENTHD1 EPHA5 EPHX1 ETV2 FADS6 FAM107A FAM222A FAP FBRSL1 FBXO47
FHAD1 FYB2 GAB4 GAS2L3 GATA2 GBX2 GCM2 GGACT GH1 GNB4 GPR75 GPR78 GPR83 GPRC5A GRK5 GSPT1 H3-5 HAL HHEX HINT1 HLA-DPA1 HLF HSD17B12 HSPB3 IFIT1B
IGLL1 IGSF6 IMMT INSYN2B IQCB1 IRAG2 ISL2 ISM2 ITGA8 KCNC2 KCNJ8 KIF4B KISS1 LAMP3 LAX1 LCT LILRB3 LPO LRGUK LRRC3C LTAP1 LTF MADCAM1 MAP2K2 MAPK1
MATCAP2 MBOAT4 MEIKIN MEIOSIN METTL22 MFAP5 MFSD6L MGARP MIB1 MIXL1 MLC1 MMRN2 MPO MT1X MYBPHL MYO15A MYO18B MYO1G NCCRP1 NDP NELFA NME2 NME8 NOTCH4 NPNT
NUTM2A OAS3 OCM OR10AG1 OR52A5 OR52N4 OR8D4 OSBPL10 OSR1 OTOP1 P2RY10 PABPC1L2B PAK1IP1 PCOLCE2 PDCD10 PF4V1 PGA5 PGPEP1L PKHD1L1 PLCZ1 PLGLB2 POFUT3 POSTN POU3F2 PPM1L
PPP4R2 PRDM16 PRG2 PRSS53 PSME1 PSORS1C1 PSPN PTGDS PTK6 PYGO2 RANBP3L RASA4B REELD1 RHOXF2 RNASE11 RNASEH2C RNF183 ROM1 RPS23 RPS6KC1 RSAD2 SAMD5 SBSN SCLY SEC24B
SELENOH SERTM1 SH2D4B SIRPB2 SLBP SLC25A27 SLC25A3 SLC35G6 SLC36A3 SLC5A2 SPAG8 SQOR SRL SSBP1 SSH2 STING1 STX11 TAS2R42 TAS2R46 TBX10 TEX13C TGM1 TIMCC TJAP1 TLR6
TM4SF19 TMC3 TMEM123 TMEM151A TMEM253 TMEM31 TMEM88 TMOD4 TREML2 TUBA3D TUBB2B UBAP1L UBXN10 UPK3B UROC1 UTP20 VAX2 VWA5B2 WDR64 WNT4 XKR3 YDJC ZMYND12 ZNF226 ZNF273
ZNF536 ZNF843 ZNF99
